Organism: Homo sapiens
Source: Enrichr library LINCS L1000 Chem Pert
Set type: genes differentially expressed after treatment with a drug or compound
Resource: https://clue.io/

Up-regulated or higher (102):
- ENDOU (endonuclease, poly(U) specific)
- CFH (complement factor H)
- NPRL3 (NPR3 like, GATOR1 complex subunit)
- SOS2 (SOS Ras/Rho guanine nucleotide exchange factor 2)
- NUDT21 (nudix hydrolase 21)
- HSP90B1 (heat shock protein 90 beta family member 1)
- JPT2 (Jupiter microtubule associated homolog 2)
- MEAK7 (MTOR associated protein MEAK7)
- GCLC (glutamate-cysteine ligase catalytic subunit)
- AURKA (aurora kinase A)
- MELK (maternal embryonic leucine zipper kinase)
- PSMB5 (proteasome 20S subunit beta 5)
- CCL5 (C-C motif chemokine ligand 5)
- GTF3C2 (general transcription factor IIIC subunit 2)
- PRPF40A (pre-mRNA processing factor 40A)
- HNRNPAB (heterogeneous nuclear ribonucleoprotein A/B)
- ARPC2 (actin related protein 2/3 complex subunit 2)
- RFC2 (replication factor C subunit 2)
- PKLR (pyruvate kinase L/R)
- PRPF18 (pre-mRNA processing factor 18)
- GYS1 (glycogen synthase 1)
- B3GALT1 (beta-1,3-galactosyltransferase 1)
- MPC2 (mitochondrial pyruvate carrier 2)
- ITSN2 (intersectin 2)
- GJB5 (gap junction protein beta 5)
- AQP1 (aquaporin 1 (Colton blood group))
- FOXC2 (forkhead box C2)
- GAPDH (glyceraldehyde-3-phosphate dehydrogenase)
- CTBS (chitobiase)
- CEP76 (centrosomal protein 76)
- BSPRY (B-box and SPRY domain containing)
- AP1M2 (adaptor related protein complex 1 subunit mu 2)
- HNF4G (hepatocyte nuclear factor 4 gamma)
- CTF1 (cardiotrophin 1)
- ALOX5AP (arachidonate 5-lipoxygenase activating protein)
- CAPRIN1 (cell cycle associated protein 1)
- ALDOB (aldolase, fructose-bisphosphate B)
- MOG (myelin oligodendrocyte glycoprotein)
- TBC1D1 (TBC1 domain family member 1)
- PHGDH (phosphoglycerate dehydrogenase)
- CCDC25 (coiled-coil domain containing 25)
- HSPH1 (heat shock protein family H (Hsp110) member 1)
- DTNB (dystrobrevin beta)
- SYNGR3 (synaptogyrin 3)
- CLCN3 (Cl-/H+ antiporter 3)
- ZNF586 (zinc finger protein 586)
- SMNDC1 (survival motor neuron domain containing 1)
- POLD4 (DNA polymerase delta 4, accessory subunit)
- FBXO9 (F-box protein 9)
- SPDL1 (spindle apparatus coiled-coil protein 1)
- KIF5C (kinesin family member 5C)
- EPHX2 (epoxide hydrolase 2)
- MTMR1 (myotubularin related protein 1)
- OR10H2 (olfactory receptor family 10 subfamily H member 2)
- CMAS (cytidine monophosphate N-acetylneuraminic acid synthetase)
- AHCYL2 (adenosylhomocysteinase like 2)
- IGHM (immunoglobulin heavy constant mu)
- NUCB1 (nucleobindin 1)
- FAM53B (family with sequence similarity 53 member B)
- HTR5A (5-hydroxytryptamine receptor 5A)
- PMS2P5 (PMS1 homolog 2, mismatch repair system component pseudogene 5)
- CCHCR1 (coiled-coil alpha-helical rod protein 1)
- NCKAP1 (NCK associated protein 1)
- APOE (apolipoprotein E)
- APEH (acylaminoacyl-peptide hydrolase)
- ABI2 (abl interactor 2)
- FAM149B1 (family with sequence similarity 149 member B1)
- AGRN (agrin)
- SLC27A3 (solute carrier family 27 member 3)
- ARHGEF3 (Rho guanine nucleotide exchange factor 3)
- AMT (aminomethyltransferase)
- HLF (HLF transcription factor, PAR bZIP family member)
- DICER1 (dicer 1, ribonuclease III)
- CDKN1B (cyclin dependent kinase inhibitor 1B)
- ATRAID (all-trans retinoic acid induced differentiation factor)
- ABCA4 (ATP binding cassette subfamily A member 4)
- PTK2B (protein tyrosine kinase 2 beta)
- FAM193B (family with sequence similarity 193 member B)
- IRS1 (insulin receptor substrate 1)
- P2RY13 (purinergic receptor P2Y13)
- ATXN1 (ataxin 1)
- UTP14A (UTP14A small subunit processome component)
- CDC23 (cell division cycle 23)
- CCR9 (C-C motif chemokine receptor 9)
- ITGB3BP (integrin subunit beta 3 binding protein)
- ASRGL1 (asparaginase and isoaspartyl peptidase 1)
- UBE2C (ubiquitin conjugating enzyme E2 C)
- AKR1B1 (aldo-keto reductase family 1 member B)
- COPZ2 (coat protein complex I subunit zeta 2)
- KCNMA1 (potassium calcium-activated channel subfamily M alpha 1)
- EHMT1 (euchromatic histone lysine methyltransferase 1)
- ADH5 (alcohol dehydrogenase 5 (class III), chi polypeptide)
- NR3C1 (nuclear receptor subfamily 3 group C member 1)
- ESR1 (estrogen receptor 1)
- NREP (neuronal regeneration related protein)
- KRT6A (keratin 6A)
- DKFZP434A062 (uncharacterized LOC26102)
- NOSIP (nitric oxide synthase interacting protein)
- AMZ2 (archaelysin family metallopeptidase 2)
- IL27RA (interleukin 27 receptor subunit alpha)
- UBQLN2 (ubiquilin 2)
- SIRT3 (sirtuin 3)

Down-regulated or lower (44):
ACOX1, AKR1A1, ALPL, APOOL, ARTN, ASF1B, ATP6V0A2, ATP8A1, ATXN2L, BABAM2, BCLAF1, CACYBP, CALHM2, CALM1, CCNC, CDK13, CEP164, CFAP298, CHKA, CNTNAP1, COPB2, CRYZ, DAG1, EGOT, EIF4EBP1,
ERBB2, ERG, FPGS, GOLPH3L, HRH3, MAPKAPK2, MYBL2, PPP1R17, PSMD9, QTGAL, SLC1A4, TALDO1, TANC2, TERF2IP, TNFRSF21, TP53BP1, ZNF821, ZNF83, ZNF862

Set: CPC009 HA1E 6H-BRD-K26300881-10.0
